Organism: Homo sapiens
Source: MSigDB 2026.2.Hs, computational perturbation signatures

Members (60):
PIK3CG TSPOAP1 CCDC88C SNX20 SPN P2RX1 IRAK4 C11orf21 ARHGDIB PDE1B ICAM2 LAIR1 EAF2 LAX1 LAPTM5 ATP2A3 SPNS3 SMAP2 NCF4 CSF2RB TAGAP GPSM3 CD53 DOCK2 WAS
ARHGAP30 N4BP2L1 INPP5D SEMA4D MYB LAT2 PTPN22 CCDC28A RAB37 GRK2 TMC8 SLA CORO1A FERMT3 KCNAB2 RAC2 IL2RG LGALS9 AKNA RCSD1 RNASEH2B GAB3 ACAP1 NCKAP1L ZNF22
GFI1 TESPA1 KIF21B TREML2 RNF113A RASSF5 PTPN7 GMFG PTK2B SLC38A5

Set: GENES_CORRELATED_WITH_MYB_DEPENDENCY
Genes correlated with the sensitivity to CRISPR knockdown of gene MYB. The procedure to generate this gene set is as follows: we began by generating a CRISPR sensitivity vector using the negative relative cell viability readouts from the DepMap CRISPR screen (release 25Q3, Broad Institute) for gene MYB. We aligned this dependency data with DepMap global mRNA expression data (CCLE mRNA, release 25Q3), retaining only the 1,106 cell lines present in both datasets. The overlapping samples were randomly partitioned into a Training Set (66%) and a Test Set (34%). Using an information-theoretic association metric, we quantified the association between the CRISPR dependency target and the mRNA expression of every gene in the training set. This process ranked genes based on how closely their expression aligned with the specific gene MYB CRISPR dependency. Subsequently, we performed a gene set optimization procedure. Using varying numbers of the top-ranked genes we constructed candidate gene signatures. We then computed the association of their ssGSEA-derived enrichment scores against the CRISPR target, and identified the gene set size that maximized the association score in the training data. This procedure defined the final genetic perturbation-based gene set for gene MYB. Finally, we validated the gene set against the target in the test set to ensure it exceeded a minimum association threshold (0.20).
